Gene set: Pemetrexed_NCI-H2347
Species: Homo sapiens
Database: Harmonizome dataset Tahoe Therapeutics Tahoe 100M Perturbation Atlas
Description: Pemetrexed perturbation in NCI-H2347 cell line (Tahoe Therapeutics)
Set type: drug perturbation
Association: gene-drug perturbation associations by differential expression of gene following drug perturbation
Measurement: gene expression by RNA-seq

Increased expression (100):
- FN1 (fibronectin 1)
- MYH9 (myosin heavy chain 9)
- HNRNPA1 (heterogeneous nuclear ribonucleoprotein A1)
- HSP90AB1 (heat shock protein 90 alpha family class B member 1)
- NPM1 (nucleophosmin 1)
- PLEC (plectin)
- LPP (LIM domain containing preferred translocation partner in lipoma)
- LAMC2 (laminin subunit gamma 2)
- HNRNPU (heterogeneous nuclear ribonucleoprotein U)
- KRT18 (keratin 18)
- HSPA8 (heat shock protein family A (Hsp70) member 8)
- CANX (calnexin)
- TMSB4X (thymosin beta 4 X-linked)
- FLNA (filamin A)
- DSPP (dentin sialophosphoprotein)
- HSPA5 (heat shock protein family A (Hsp70) member 5)
- KDM3A (lysine demethylase 3A)
- NAV2 (neuron navigator 2)
- CALR (calreticulin)
- HNRNPH1 (heterogeneous nuclear ribonucleoprotein H1)
- HNRNPA2B1 (heterogeneous nuclear ribonucleoprotein A2/B1)
- APLP2 (amyloid beta precursor like protein 2)
- YWHAZ (tyrosine 3-monooxygenase/tryptophan 5-monooxygenase activation protein zeta)
- PPP1R15A (protein phosphatase 1 regulatory subunit 15A)
- AHNAK (AHNAK nucleoprotein)
- SPTBN1 (spectrin beta, non-erythrocytic 1)
- PABPC1 (poly(A) binding protein cytoplasmic 1)
- PGK1 (phosphoglycerate kinase 1)
- RNF213 (ring finger protein 213)
- STAT1 (signal transducer and activator of transcription 1)
- GRB10 (growth factor receptor bound protein 10)
- CTNNB1 (catenin beta 1)
- APP (amyloid beta precursor protein)
- HSP90AA1 (heat shock protein 90 alpha family class A member 1)
- SPTAN1 (spectrin alpha, non-erythrocytic 1)
- RPL4 (ribosomal protein L4)
- DDX3X (DEAD-box helicase 3 X-linked)
- VEGFA (vascular endothelial growth factor A)
- PTPRJ (protein tyrosine phosphatase receptor type J)
- PARP14 (poly(ADP-ribose) polymerase family member 14)
- FHIT (fragile histidine triad diadenosine triphosphatase)
- HUWE1 (HECT, UBA and WWE domain containing E3 ubiquitin protein ligase 1)
- TPM3 (tropomyosin 3)
- TACSTD2 (tumor associated calcium signal transducer 2)
- CTSB (cathepsin B)
- SMAD3 (SMAD family member 3)
- PDIA4 (protein disulfide isomerase family A member 4)
- BZW1 (basic leucine zipper and W2 domains 1)
- RPL14 (ribosomal protein L14)
- TRIO (trio Rho guanine nucleotide exchange factor)
- DYNC1H1 (dynein cytoplasmic 1 heavy chain 1)
- EEF2 (eukaryotic translation elongation factor 2)
- PSMD2 (proteasome 26S subunit ubiquitin receptor, non-ATPase 2)
- MSN (moesin)
- HMGB2 (high mobility group box 2)
- DNAJC5 (DnaJ heat shock protein family (Hsp40) member C5)
- EIF4B (eukaryotic translation initiation factor 4B)
- SQSTM1 (sequestosome 1)
- PRKDC (protein kinase, DNA-activated, catalytic subunit)
- ADAR (adenosine deaminase RNA specific)
- SAMD4A (sterile alpha motif domain containing 4A)
- CHD4 (chromodomain helicase DNA binding protein 4)
- ASPH (aspartate beta-hydroxylase)
- HDLBP (high density lipoprotein binding protein)
- MYL6 (myosin light chain 6)
- MACF1 (microtubule actin crosslinking factor 1)
- UBC (ubiquitin C)
- SEPTIN9 (septin 9)
- ABTB2 (ankyrin repeat and BTB domain containing 2)
- PLAU (plasminogen activator, urokinase)
- IQGAP1 (IQ motif containing GTPase activating protein 1)
- EIF4G1 (eukaryotic translation initiation factor 4 gamma 1)
- RAD21 (RAD21 cohesin complex component)
- FNDC3B (fibronectin type III domain containing 3B)
- CAPN2 (calpain 2)
- SOD2 (superoxide dismutase 2)
- EEF1A1 (eukaryotic translation elongation factor 1 alpha 1)
- DDX60 (DExD/H-box helicase 60)
- RAI14 (retinoic acid induced 14)
- AHNAK2 (AHNAK nucleoprotein 2)
- ENO1 (enolase 1)
- HNRNPK (heterogeneous nuclear ribonucleoprotein K)
- RAD51B (RAD51 paralog B)
- HNRNPR (heterogeneous nuclear ribonucleoprotein R)
- RAD23B (RAD23 nucleotide excision repair protein B)
- PTGES3 (prostaglandin E synthase 3)
- LDHA (lactate dehydrogenase A)
- SUPT5H (SPT5 homolog, DSIF elongation factor subunit)
- ICAM1 (intercellular adhesion molecule 1)
- H1-4 (H1.4 linker histone, cluster member)
- CTNNA1 (catenin alpha 1)
- SPAG5 (sperm associated antigen 5)
- RPS4X (ribosomal protein S4 X-linked)
- XPO1 (exportin 1)
- SET (SET nuclear proto-oncogene)
- TOP2A (DNA topoisomerase II alpha)
- STIP1 (stress induced phosphoprotein 1)
- KRT8 (keratin 8)
- YWHAE (tyrosine 3-monooxygenase/tryptophan 5-monooxygenase activation protein epsilon)
- TNIP1 (TNFAIP3 interacting protein 1)

Decreased expression (100):
- GAPDH (glyceraldehyde-3-phosphate dehydrogenase)
- POTEF (POTE ankyrin domain family member F)
- FTL (ferritin light chain)
- ACTG1 (actin gamma 1)
- TMSB10 (thymosin beta 10)
- HMGA1 (high mobility group AT-hook 1)
- NDRG1 (N-myc downstream regulated 1)
- RPL35A (ribosomal protein L35a)
- S100A6 (S100 calcium binding protein A6)
- TSC22D2 (TSC22 domain family member 2)
- DCBLD2 (discoidin, CUB and LCCL domain containing 2)
- IGFBP3 (insulin like growth factor binding protein 3)
- RPLP1 (ribosomal protein lateral stalk subunit P1)
- MT2A (metallothionein 2A)
- FAM3C (FAM3 metabolism regulating signaling molecule C)
- ERBIN (erbb2 interacting protein)
- KMT2E (lysine methyltransferase 2E (inactive))
- NPEPPS (aminopeptidase puromycin sensitive)
- SLC38A1 (solute carrier family 38 member 1)
- ZFP36L1 (ZFP36 like 1 zinc finger CCCH-type)
- RBM25 (RNA binding motif protein 25)
- EIF1 (eukaryotic translation initiation factor 1)
- GOLGA4 (golgin A4)
- FHIP1A (FHF complex subunit HOOK interacting protein 1A)
- LOC112694756 (uncharaterized LOC112694756)
- RPL34 (ribosomal protein L34)
- RNF145 (ring finger protein 145)
- RPL30 (ribosomal protein L30)
- EPS8 (EGFR pathway substrate 8, signaling adaptor)
- GPBP1 (GC-rich promoter binding protein 1)
- ALCAM (activated leukocyte cell adhesion molecule)
- ELL2 (elongation factor for RNA polymerase II 2)
- RPS6 (ribosomal protein S6)
- STRN3 (striatin 3)
- RACK1 (receptor for activated C kinase 1)
- RTN4 (reticulon 4)
- SMURF1 (SMAD specific E3 ubiquitin protein ligase 1)
- RPLP2 (ribosomal protein lateral stalk subunit P2)
- JMJD1C (jumonji domain containing 1C)
- IFI27 (interferon alpha inducible protein 27)
- RPS19 (ribosomal protein S19)
- CD2AP (CD2 associated protein)
- ABL2 (ABL proto-oncogene 2, non-receptor tyrosine kinase)
- NIPBL (NIPBL cohesin loading factor)
- SREK1 (splicing regulatory glutamic acid and lysine rich protein 1)
- CLDN4 (claudin 4)
- CD55 (CD55 molecule (Cromer blood group))
- IFITM3 (interferon induced transmembrane protein 3)
- SEMA3A (semaphorin 3A)
- PPDPF (pancreatic progenitor cell differentiation and proliferation factor)
- PRRC2C (proline rich coiled-coil 2C)
- RICTOR (RPTOR independent companion of MTOR complex 2)
- ZNF292 (zinc finger protein 292)
- RPS13 (ribosomal protein S13)
- ARID4B (AT-rich interaction domain 4B)
- CDCP1 (CUB domain containing protein 1)
- TAF1D (TATA-box binding protein associated factor, RNA polymerase I subunit D)
- RPL28 (ribosomal protein L28)
- GBE1 (1,4-alpha-glucan branching enzyme 1)
- SETD5 (SET domain containing 5)
- RPL9 (ribosomal protein L9)
- ZNF654 (zinc finger protein 654)
- ITGB1 (integrin subunit beta 1)
- NFKBIZ (NFKB inhibitor zeta)
- EGR1 (early growth response 1)
- ISG15 (ISG15 ubiquitin like modifier)
- TAX1BP1 (Tax1 binding protein 1)
- ANXA2 (annexin A2)
- NRIP1 (nuclear receptor interacting protein 1)
- RPL37A (ribosomal protein L37a)
- NR3C2 (nuclear receptor subfamily 3 group C member 2)
- FTH1 (ferritin heavy chain 1)
- RAB7A (RAB7A, member RAS oncogene family)
- CSTB (cystatin B)
- VEZT (vezatin, adherens junctions transmembrane protein)
- TMEM165 (transmembrane protein 165)
- RASA2 (RAS p21 protein activator 2)
- RPS25 (ribosomal protein S25)
- RALGPS2 (Ral GEF with PH domain and SH3 binding motif 2)
- DTNA (dystrobrevin alpha)
- IFI6 (interferon alpha inducible protein 6)
- PTMA (prothymosin alpha)
- IFITM1 (interferon induced transmembrane protein 1)
- RPL5 (ribosomal protein L5)
- RASAL2 (RAS protein activator like 2)
- RNF19A (ring finger protein 19A, RBR E3 ubiquitin protein ligase)
- GNAS (GNAS complex locus)
- RPS8 (ribosomal protein S8)
- RPL31 (ribosomal protein L31)
- USP15 (ubiquitin specific peptidase 15)
- LMAN1 (lectin, mannose binding 1)
- CCNL1 (cyclin L1)
- RPL32 (ribosomal protein L32)
- RPS5 (ribosomal protein S5)
- RPS12 (ribosomal protein S12)
- ERO1A (endoplasmic reticulum oxidoreductase 1 alpha)
- TXNIP (thioredoxin interacting protein)
- TFG (trafficking from ER to golgi regulator)
- S100A9 (S100 calcium binding protein A9)
- OXSR1 (oxidative stress responsive kinase 1)
